# PDK1 KNOCKOUT MOUSE GSE26290 SAMPLE 1907

Organism: Mus musculus
Source: KEA3, kinase perturbations GEO library
Content: genes that change after a single kinase is perturbed (GEO study)

Genes (214):
Pakap, Igkv12-46, Igf2bp2, Smim33, Nod1, Cox7a1, Unc5cl, Ddx43, Igkv8-30, Dleu7, Cmpk2, Syce2, Agpat3, Utp14b, Spc24, Gt(ROSA)26Sor, Tcstv3, Tmem97, BC035044, Plekhf2, Abcg3, Cd5, E2f8, Klra7, Gk5,
Tuba8, Cd226, E2f2, Igkv6-23, Bco1, Paqr3, Tfb1m, Ccnf, Fads2, Ifit2, Gm5141, Tnp2, Ada, Jchain, Acsl3, Gsg1l, AB124611, Ehd3, Idh1, Themis2, B3gnt3, Galk1, Mboat1, Myo7a, Gemin6,
A430093F15Rik, Saxo6, Arhgap19, Insig1, Ptger3, Igkv6-25, Gm14057, Coxfa4, Crybg2, Iglc3, Clybl, Erdr1x, Dleu2, Gen1, Aurkb, Cyp2c70, Sh2d1a, Adgre5, Lif, Rpl39l, Tnfsf14, Gga2, Dnaja4, Paqr4, AI661384,
Zc4h2, Dll3, Bub1, Ifit1, Pmvk, Kif4, Iqcg, BC147527, Slc4a10, Tgm2, Siah2, Arsb, LOC433053, Acvrl1, Eif2s3y, Myl4, Igkv6-15, Kif11, Fcgrt, Wfikkn2, Lipg, Tmtc4, Ddx3y, Cdkn2a, Ly9,
Lonrf3, Noxred1, Chac2, Iglv1, Kdm5d, Slc16a3, Sell, LOC664787, Pdlim4, LOC100505168, AI844685, Plxnc1, Spdl1, Cd300lf, Tedc2, Alg13, Igkv4-55, Klhl30, Metrn, Igkv15-103, Ighv1-72, Gm16793, Tyro3, Art2b, Brip1,
Nqo1, Cd86, Melk, Dnajc27, Klra3, Bex6, 2810416G20Rik, Spag5, 4930519L02Rik, Cdkn3, Slc7a5, Ncapg, Nt5dc2, Baiap3, Khdc1a, Usp18, Zbp1, Cd72, Rad54b, Kif20a, F2rl3, Gpt2, Prc1, Cyp51, Magea14,
Slc5a6, Adrb2, Ccl4, Cep55, Kcnj4, Prr11, Kif18b, Tmem51, Lgr4, Unc13a, Bank1, Ndufaf6, H3c7, Lrp8, Gpsm2, Uty, Endog, Cd6, Sema4a, Eomes, Ms4a4c, Gpr174, Efcab11, Pld4, Phf11d,
Mup5, Prr5l, Pard6g, Ccnb1, Slc14a1, Tpst1, Iglc2, Zfpm1, Cenpi, 9330118I20Rik, Gm7592, Cdca8, Grhpr, A930006K02Rik, 2010308F09Rik, Ifnar2, Rfx4, Efcab7, Pou2af1, Wscd2, Dapl1, Castor1, Parpbp, Xcl1, Rwdd2a,
Zfp52, Btla, Cd200r4, Rgcc, 9530053H05Rik, Cebpb, Hcn2, Tpi1, Ccnb2, B4galt4, Chchd10, Zfp994, Gstk1, Sema7a
